Organism: Homo sapiens
Source: Harmonizome dataset LINCS L1000 CMAP Chemical Perturbation Consensus Signatures
Set type: small molecule perturbation
Association: gene-small molecule associations by differential expression of gene following small molecule perturbation
Measurement: gene expression by L1000 assay

Increased expression (64):
HS2ST1, KCNJ1, PTGS2, NOX1, USH1C, FRS2, SLC5A12, VIL1, USP12P1, APOLD1, NENF, PGAM1, PRPS2, ACAA2, UNC5C, CDH17, TRIM58, GPA33, SLC22A2, PMS2P4, ICAM3, CUBN, PLA2G2F, SERPINI1, KIR3DL1,
NOS3, LRP2, DUSP2, EGF, CYFIP2, SLC12A1, BCL2, USP39, CASR, MTFR1, SPRED2, CALB1, ACE2, SLC35D2, KLF3, AKAP5, RPS6KA6, AOC1, TOX, MTNR1A, SLC13A1, SEMA4G, ASPA, RNF43, POP1,
ADIPOR1, NTSR1, DDO, ENPEP, PAH, C7, PPP1R14D, LGI2, ICOS, PTPRB, PRKN, RGS17, VSNL1, VDAC1

Decreased expression (32):
WASHC4, FAM90A1, TFAP2C, PHKG2, SLC43A3, ETV1, NPEPL1, RIBC2, SLC2A10, UBXN1, CRHR1, PAX8, ATP11B, KDM4B, IFT81, MARK1, GH1, SPDEF, TACSTD2, KATNIP, SLFN12, DRAP1, SRCAP, RGS19, ARHGEF4,
PTGES, PNMA8A, CNOT6, CHERP, DLK2, IFI16, SCARA3

Gene list: BRD-K36716113
